# LJP006 MCF7 24H-GSK-2126458-0.37

Organism: Homo sapiens
Source: Enrichr library LINCS L1000 Chem Pert
Set type: genes differentially expressed after treatment with a drug or compound
Resource: https://clue.io/

Up-regulated or higher (144):
- HLA-E (major histocompatibility complex, class I, E)
- GOLGA8A (golgin A8 family member A)
- JUNB (JunB proto-oncogene, AP-1 transcription factor subunit)
- RALGDS (ral guanine nucleotide dissociation stimulator)
- FCGR1BP (Fc gamma receptor Ib, pseudogene)
- SAT1 (spermidine/spermine N1-acetyltransferase 1)
- VSIG4 (V-set and immunoglobulin domain containing 4)
- NAP1L1 (nucleosome assembly protein 1 like 1)
- C1QB (complement C1q B chain)
- APOD (apolipoprotein D)
- SLC38A2 (solute carrier family 38 member 2)
- ST6GALNAC2 (ST6 N-acetylgalactosaminide alpha-2,6-sialyltransferase 2)
- VPS51 (VPS51 subunit of GARP complex)
- MT1F (metallothionein 1F)
- FEZ1 (fasciculation and elongation protein zeta 1)
- HBP1 (HMG-box transcription factor 1)
- POLR1D (RNA polymerase I and III subunit D)
- GRB7 (growth factor receptor bound protein 7)
- SERPINF1 (serpin family F member 1)
- MT1G (metallothionein 1G)
- GCC2 (GRIP and coiled-coil domain containing 2)
- ACKR3 (atypical chemokine receptor 3)
- PDK4 (pyruvate dehydrogenase kinase 4)
- CCL8 (C-C motif chemokine ligand 8)
- MT1H (metallothionein 1H)
- KIZ (kizuna centrosomal protein)
- FOSB (FosB proto-oncogene, AP-1 transcription factor subunit)
- ERBB3 (erb-b2 receptor tyrosine kinase 3)
- MFAP5 (microfibril associated protein 5)
- TSC22D3 (TSC22 domain family member 3)
- MARCKSL1 (MARCKS like 1)
- MINDY1 (MINDY lysine 48 deubiquitinase 1)
- MYC (MYC proto-oncogene, bHLH transcription factor)
- SNHG32 (small nucleolar RNA host gene 32)
- CREBL2 (cAMP responsive element binding protein like 2)
- USP3 (ubiquitin specific peptidase 3)
- AMIGO2 (adhesion molecule with Ig like domain 2)
- FOXN3 (forkhead box N3)
- EGR1 (early growth response 1)
- LETMD1 (LETM1 domain containing 1)
- UBXN1 (UBX domain protein 1)
- ZNF91 (zinc finger protein 91)
- STAT6 (signal transducer and activator of transcription 6)
- TGIF1 (TGFB induced factor homeobox 1)
- LTA4H (leukotriene A4 hydrolase)
- DEPP1 (DEPP autophagy regulator 1)
- RB1CC1 (RB1 inducible coiled-coil 1)
- FBN2 (fibrillin 2)
- MAFF (MAF bZIP transcription factor F)
- TMT1A (thiol methyltransferase 1A)
- SYF2 (SYF2 pre-mRNA splicing factor)
- MT1M (metallothionein 1M)
- CD163 (CD163 molecule)
- GADD45B (growth arrest and DNA damage inducible beta)
- ZNF277 (zinc finger protein 277)
- RAP1GAP (RAP1 GTPase activating protein)
- DUSP1 (dual specificity phosphatase 1)
- HES1 (hes family bHLH transcription factor 1)
- SELENOP (selenoprotein P)
- FOXO4 (forkhead box O4)
- KDM3A (lysine demethylase 3A)
- BTG2 (BTG anti-proliferation factor 2)
- IGF1R (insulin like growth factor 1 receptor)
- CD44 (CD44 molecule (IN blood group))
- DHRS3 (dehydrogenase/reductase 3)
- PCBP2 (poly(rC) binding protein 2)
- SDCBP (syndecan binding protein)
- ATP9A (ATPase phospholipid transporting 9A)
- CCNG2 (cyclin G2)
- KLHL24 (kelch like family member 24)
- BCL6 (BCL6 transcription repressor)
- GAB2 (GRB2 associated binding protein 2)
- IGBP1 (immunoglobulin binding protein 1)
- PNRC1 (proline rich nuclear receptor coactivator 1)
- SULF1 (sulfatase 1)
- HECA (HECA ribonucleoprotein granule regulator)
- CCNG1 (cyclin G1)
- CTDSP2 (CTD small phosphatase 2)
- RARRES1 (retinoic acid receptor responder 1)
- MKNK1 (MAPK interacting serine/threonine kinase 1)
- NEAT1 (nuclear paraspeckle assembly transcript 1)
- ZMAT3 (zinc finger matrin-type 3)
- CDKN1C (cyclin dependent kinase inhibitor 1C)
- SIK1 (salt inducible kinase 1)
- KDM5B (lysine demethylase 5B)
- FXR1 (FMR1 autosomal homolog 1)
- ID2 (inhibitor of DNA binding 2)
- RPL28 (ribosomal protein L28)
- UBE2B (ubiquitin conjugating enzyme E2 B)
- IRS2 (insulin receptor substrate 2)
- SOX4 (SRY-box transcription factor 4)
- PCMTD2 (protein-L-isoaspartate (D-aspartate) O-methyltransferase domain containing 2)
- IER5 (immediate early response 5)
- HMOX1 (heme oxygenase 1)
- CDK19 (cyclin dependent kinase 19)
- GADD45A (growth arrest and DNA damage inducible alpha)
- CIRBP (cold inducible RNA binding protein)
- PERP (p53 apoptosis effector related to PMP22)
- NR4A2 (nuclear receptor subfamily 4 group A member 2)
- JUND (JunD proto-oncogene, AP-1 transcription factor subunit)
- INPP4B (inositol polyphosphate-4-phosphatase type II B)
- MAP2K5 (mitogen-activated protein kinase kinase 5)
- TPP1 (tripeptidyl peptidase 1)
- ERBB2 (erb-b2 receptor tyrosine kinase 2)
- MXI1 (MAX interactor 1, dimerization protein)
- EPS8 (EGFR pathway substrate 8, signaling adaptor)
- MT1E (metallothionein 1E)
- YPEL5 (yippee like 5)
- C1RL (complement C1r subcomponent like)
- CALCOCO1 (calcium binding and coiled-coil domain 1)
- EFNA1 (ephrin A1)
- MS4A4A (membrane spanning 4-domains A4A)
- BNIP3L (BCL2 interacting protein 3 like)
- HSD17B11 (hydroxysteroid 17-beta dehydrogenase 11)
- ITGB4 (integrin subunit beta 4)
- NOP53 (NOP53 ribosome biogenesis factor)
- PIK3IP1 (phosphoinositide-3-kinase interacting protein 1)
- CCDC28A (coiled-coil domain containing 28A)
- TOB1 (transducer of ERBB2, 1)
- GBP2 (guanylate binding protein 2)
- EIF3F (eukaryotic translation initiation factor 3 subunit F)
- FOS (Fos proto-oncogene, AP-1 transcription factor subunit)
- SPSB3 (splA/ryanodine receptor domain and SOCS box containing 3)
- MAFB (MAF bZIP transcription factor B)
- ICA1 (islet cell autoantigen 1)
- GRN (granulin precursor)
- MT2A (metallothionein 2A)
- WDR45 (WD repeat domain 45)
- HERPUD1 (homocysteine inducible ER protein with ubiquitin like domain 1)
- H2AC25 (H2A clustered histone 25)
- RNF130 (ring finger protein 130)
- MT1X (metallothionein 1X)
- DARS1 (aspartyl-tRNA synthetase 1)
- SH3BGRL (SH3 domain binding glutamate rich protein like)
- CAMLG (calcium modulating ligand)
- TOMM20 (translocase of outer mitochondrial membrane 20)
- RPL31 (ribosomal protein L31)
- BTG1 (BTG anti-proliferation factor 1)
- ZNF586 (zinc finger protein 586)
- FCGR2A (Fc gamma receptor IIa)
- DIAPH2 (diaphanous related formin 2)
- MT1HL1 (metallothionein 1H like 1)
- AZGP1 (alpha-2-glycoprotein 1, zinc-binding)
- EIF4B (eukaryotic translation initiation factor 4B)

Down-regulated or lower (71):
- MELK (maternal embryonic leucine zipper kinase)
- PGC (progastricsin)
- PNP (purine nucleoside phosphorylase)
- BIRC5 (baculoviral IAP repeat containing 5)
- ACOT7 (acyl-CoA thioesterase 7)
- LTF (lactotransferrin)
- NOLC1 (nucleolar and coiled-body phosphoprotein 1)
- SDF2L1 (stromal cell derived factor 2 like 1)
- SRSF1 (serine and arginine rich splicing factor 1)
- MCM6 (minichromosome maintenance complex component 6)
- DSCC1 (DNA replication and sister chromatid cohesion 1)
- SERPINA1 (serpin family A member 1)
- GINS1 (GINS complex subunit 1)
- TUBG1 (tubulin gamma 1)
- TUBB6 (tubulin beta 6 class V)
- MCM10 (minichromosome maintenance 10 replication initiation factor)
- BRCA1 (BRCA1 DNA repair associated)
- MCM4 (minichromosome maintenance complex component 4)
- GALE (UDP-galactose-4-epimerase)
- MRPL12 (mitochondrial ribosomal protein L12)
- CDC6 (cell division cycle 6)
- TFRC (transferrin receptor)
- MCM5 (minichromosome maintenance complex component 5)
- MCM2 (minichromosome maintenance complex component 2)
- GINS2 (GINS complex subunit 2)
- AGT (angiotensinogen)
- CENPM (centromere protein M)
- SQLE (squalene epoxidase)
- PHLDA2 (pleckstrin homology like domain family A member 2)
- AK4 (adenylate kinase 4)
- SNRNP25 (small nuclear ribonucleoprotein U11/U12 subunit 25)
- MCM7 (minichromosome maintenance complex component 7)
- HSPB8 (heat shock protein family B (small) member 8)
- FAH (fumarylacetoacetate hydrolase)
- DHCR24 (24-dehydrocholesterol reductase)
- TK1 (thymidine kinase 1)
- MYBL2 (MYB proto-oncogene like 2)
- POLE2 (DNA polymerase epsilon 2, accessory subunit)
- FEN1 (flap structure-specific endonuclease 1)
- ATAD2 (ATPase family AAA domain containing 2)
- DTL (denticleless E3 ubiquitin protein ligase adapter)
- TRIP13 (thyroid hormone receptor interactor 13)
- CEACAM1 (CEA cell adhesion molecule 1)
- CSE1L (chromosome segregation 1 like)
- CCNA2 (cyclin A2)
- ACLY (ATP citrate lyase)
- CENPU (centromere protein U)
- SLC47A1 (solute carrier family 47 member 1)
- ODC1 (ornithine decarboxylase 1)
- EBP (EBP cholestenol delta-isomerase)
- GRWD1 (glutamate rich WD repeat containing 1)
- SUV39H1 (SUV39H1 histone lysine methyltransferase)
- PCNA (proliferating cell nuclear antigen)
- RRM1 (ribonucleotide reductase catalytic subunit M1)
- GLIPR1 (GLI pathogenesis related 1)
- SKP2 (S-phase kinase associated protein 2)
- KDELR3 (KDEL endoplasmic reticulum protein retention receptor 3)
- RRBP1 (ribosome binding protein 1)
- VRK1 (VRK serine/threonine kinase 1)
- DHCR7 (7-dehydrocholesterol reductase)
- LAPTM4B (lysosomal protein transmembrane 4 beta)
- C4BPA (complement component 4 binding protein alpha)
- EREG (epiregulin)
- ZWINT (ZW10 interacting kinetochore protein)
- RRM2 (ribonucleotide reductase regulatory subunit M2)
- MALL (mal, T cell differentiation protein like)
- ENO1 (enolase 1)
- TUBA4A (tubulin alpha 4a)
- LMNB1 (lamin B1)
- RFC2 (replication factor C subunit 2)
- CYCS (cytochrome c, somatic)
